Organism: Homo sapiens
Source: Enrichr library LINCS L1000 Chem Pert
Set type: genes differentially expressed after treatment with a drug or compound
Resource: https://clue.io/

Up-regulated or higher (30):
- SCGB1A1 (secretoglobin family 1A member 1)
- AKR1C1 (aldo-keto reductase family 1 member C1)
- TRAPPC6A (trafficking protein particle complex subunit 6A)
- AKR1C3 (aldo-keto reductase family 1 member C3)
- COLEC12 (collectin subfamily member 12)
- LTA4H (leukotriene A4 hydrolase)
- DUSP4 (dual specificity phosphatase 4)
- RGCC (regulator of cell cycle)
- SULT1A1 (sulfotransferase family 1A member 1)
- TM4SF1 (transmembrane 4 L six family member 1)
- ETV1 (ETS variant transcription factor 1)
- MLPH (melanophilin)
- TMEM100 (transmembrane protein 100)
- SLC1A1 (solute carrier family 1 member 1)
- SFTPA2 (surfactant protein A2)
- SULT1A2 (sulfotransferase family 1A member 2)
- LAMP3 (lysosome associated membrane protein 3)
- P4HTM (prolyl 4-hydroxylase, transmembrane)
- ABLIM1 (actin binding LIM protein 1)
- DUSP6 (dual specificity phosphatase 6)
- ST6GALNAC2 (ST6 N-acetylgalactosaminide alpha-2,6-sialyltransferase 2)
- NMRK1 (nicotinamide riboside kinase 1)
- SOX4 (SRY-box transcription factor 4)
- ST6GAL1 (ST6 beta-galactoside alpha-2,6-sialyltransferase 1)
- TSC22D3 (TSC22 domain family member 3)
- CXCL5 (C-X-C motif chemokine ligand 5)
- VCAN (versican)
- ALOX5 (arachidonate 5-lipoxygenase)
- SQSTM1 (sequestosome 1)
- RNASE1 (ribonuclease A family member 1, pancreatic)

Down-regulated or lower (53):
- AURKB (aurora kinase B)
- AXL (AXL receptor tyrosine kinase)
- CCNA2 (cyclin A2)
- CDC20 (cell division cycle 20)
- CDC25A (cell division cycle 25A)
- CDC42 (cell division cycle 42)
- CENPU (centromere protein U)
- CRIM1 (cysteine rich transmembrane BMP regulator 1)
- CTNNAL1 (catenin alpha like 1)
- DTL (denticleless E3 ubiquitin protein ligase adapter)
- EIF5A (eukaryotic translation initiation factor 5A)
- EZH2 (enhancer of zeste 2 polycomb repressive complex 2 subunit)
- FABP5 (fatty acid binding protein 5)
- FEN1 (flap structure-specific endonuclease 1)
- FOSL1 (FOS like 1, AP-1 transcription factor subunit)
- FST (follistatin)
- GBP1 (guanylate binding protein 1)
- GINS1 (GINS complex subunit 1)
- GINS2 (GINS complex subunit 2)
- GNAS (GNAS complex locus)
- H2AX (H2A.X variant histone)
- HERC5 (HECT and RLD domain containing E3 ubiquitin protein ligase 5)
- HERC6 (HECT and RLD domain containing E3 ubiquitin protein ligase family member 6)
- HMGB2 (high mobility group box 2)
- HSPD1 (heat shock protein family D (Hsp60) member 1)
- LTF (lactotransferrin)
- MCM10 (minichromosome maintenance 10 replication initiation factor)
- MCM2 (minichromosome maintenance complex component 2)
- MCM3 (minichromosome maintenance complex component 3)
- MCM4 (minichromosome maintenance complex component 4)
- MCM6 (minichromosome maintenance complex component 6)
- MCM7 (minichromosome maintenance complex component 7)
- MT1E (metallothionein 1E)
- MT1H (metallothionein 1H)
- NRG1 (neuregulin 1)
- NUP98 (nucleoporin 98 and 96 precursor)
- NUSAP1 (nucleolar and spindle associated protein 1)
- PCLAF (PCNA clamp associated factor)
- PCNA (proliferating cell nuclear antigen)
- PLA2G2A (phospholipase A2 group IIA)
- POLE2 (DNA polymerase epsilon 2, accessory subunit)
- PTGDS (prostaglandin D2 synthase)
- RANBP1 (RAN binding protein 1)
- RRM2 (ribonucleotide reductase regulatory subunit M2)
- SFRP4 (secreted frizzled related protein 4)
- SLC43A3 (solute carrier family 43 member 3)
- SMC4 (structural maintenance of chromosomes 4)
- SNAP25 (synaptosome associated protein 25)
- SPP1 (secreted phosphoprotein 1)
- SRSF6 (serine and arginine rich splicing factor 6)
- TAX1BP3 (Tax1 binding protein 3)
- TBC1D1 (TBC1 domain family member 1)
- TYMS (thymidylate synthetase)

Set: LJP005 MDAMB231 24H-CYT387-10
